# CPC015 MCF7 6H-cgp 71683 hydrochloride-10.0

Organism: Homo sapiens
Source: Enrichr library LINCS L1000 Chem Pert
Set type: genes differentially expressed after treatment with a drug or compound
Resource: https://clue.io/

Up-regulated or higher (65):
- GULP1 (GULP PTB domain containing engulfment adaptor 1)
- ADCYAP1 (adenylate cyclase activating polypeptide 1)
- H4C4 (H4 clustered histone 4)
- FBXL12 (F-box and leucine rich repeat protein 12)
- DNMT3L (DNA methyltransferase 3 like)
- ATP11B (ATPase phospholipid transporting 11B (putative))
- CEP83 (centrosomal protein 83)
- PLS1 (plastin 1)
- ABCA5 (ATP binding cassette subfamily A member 5)
- PRCP (prolylcarboxypeptidase)
- ELAC2 (elaC ribonuclease Z 2)
- ZNF821 (zinc finger protein 821)
- ATXN10 (ataxin 10)
- CACYBP (calcyclin binding protein)
- DHRS7 (dehydrogenase/reductase 7)
- FGF5 (fibroblast growth factor 5)
- CA12 (carbonic anhydrase 12)
- FAM168B (family with sequence similarity 168 member B)
- GNAQ (G protein subunit alpha q)
- HERC6 (HECT and RLD domain containing E3 ubiquitin protein ligase family member 6)
- ZSWIM1 (zinc finger SWIM-type containing 1)
- BEST2 (bestrophin 2)
- ZNF91 (zinc finger protein 91)
- SORBS3 (sorbin and SH3 domain containing 3)
- ZWINT (ZW10 interacting kinetochore protein)
- SSBP2 (single stranded DNA binding protein 2)
- EPOR (erythropoietin receptor)
- ANXA11 (annexin A11)
- MAIP1 (matrix AAA peptidase interacting protein 1)
- COL8A2 (collagen type VIII alpha 2 chain)
- FBN1 (fibrillin 1)
- CRISP1 (cysteine rich secretory protein 1)
- HSD17B11 (hydroxysteroid 17-beta dehydrogenase 11)
- CCDC59 (coiled-coil domain containing 59)
- AMDHD2 (amidohydrolase domain containing 2)
- ATP6V0E1 (ATPase H+ transporting V0 subunit e1)
- FIS1 (fission, mitochondrial 1)
- GRID2 (glutamate ionotropic receptor delta type subunit 2)
- NAXD (NAD(P)HX dehydratase)
- ZXDB (zinc finger X-linked duplicated B)
- GADD45A (growth arrest and DNA damage inducible alpha)
- CFH (complement factor H)
- NOTCH1 (notch receptor 1)
- NCK2 (NCK adaptor protein 2)
- GREM2 (gremlin 2, DAN family BMP antagonist)
- ARHGAP28 (Rho GTPase activating protein 28)
- C11orf71 (chromosome 11 open reading frame 71)
- ZWILCH (zwilch kinetochore protein)
- UBQLN2 (ubiquilin 2)
- ITGA4 (integrin subunit alpha 4)
- APOE (apolipoprotein E)
- CLPX (caseinolytic mitochondrial matrix peptidase chaperone subunit X)
- CCR9 (C-C motif chemokine receptor 9)
- CCDC144A (coiled-coil domain containing 144A)
- CDKN2A (cyclin dependent kinase inhibitor 2A)
- ASRGL1 (asparaginase and isoaspartyl peptidase 1)
- DSG2 (desmoglein 2)
- TAF1A (TATA-box binding protein associated factor, RNA polymerase I subunit A)
- CDC20 (cell division cycle 20)
- BAP1 (BRCA1 associated deubiquitinase 1)
- ZSCAN5A (zinc finger and SCAN domain containing 5A)
- ZXDC (ZXD family zinc finger C)
- PRKAG2 (protein kinase AMP-activated non-catalytic subunit gamma 2)
- CPNE6 (copine 6)
- DPM2 (dolichyl-phosphate mannosyltransferase subunit 2, regulatory)

Down-regulated or lower (42):
FZD7, ITCH, KCND3, NOC2L, LINC01565, PDE4DIP, METTL4, IFT122, BTD, WASHC3, L1CAM, DAXX, NPAS2, HFE, ATP5F1D, PTPRJ, ALOX5AP, ATP9A, CCHCR1, IFNGR1, TUBB6, DICER1, PPID, PMS2P5, PTPN21,
CNPY2, DSP, IL12A, CCDC25, NCAPD2, PTN, PHC1, LOC100170939, HLA-DRA, ELK4, CCND3, DTNB, EID1, ASF1A, ATP6V0E1, RPAP1, CASP1
